# BRD-K76960970

Organism: Homo sapiens
Source: Harmonizome dataset LINCS L1000 CMAP Chemical Perturbation Consensus Signatures
Set type: small molecule perturbation
Association: gene-small molecule associations by differential expression of gene following small molecule perturbation
Measurement: gene expression by L1000 assay

Increased expression (249):
CTDP1, TCF20, ACR, ZBTB24, RANBP3, RPAP1, GPR3, POLM, TMEM94, FRY, RAB15, CEP72, AGBL2, SNAPC4, DRD5, SH3BP4, USB1, ZC3H4, AP3D1, LOXL3, FAM153A, C1orf35, CDH4, PGAP2, NUP98,
SLC2A9, KCNJ6, JAK3, RASAL1, RABGGTA, TRAM2, GJB5, PDE4A, ABCC2, ABL1, NUDT18, NLRX1, RHOBTB2, FGFR3, ZNF446, HPN, CELF1, CIC, PXN, SQOR, ZNF444, INTS11, WDR73, IFFO1, CLMN,
CGB3, TMEM143, DDX42, TXNRD2, HRH3, ZNF609, HMX1, SEMA4A, INPP5D, TRHR, GPR161, GDF15, NDE1, RNF126, APEH, RNF216, TDRD12, CROCC, KCNA10, DNAAF8, ZNF814, NOL9, ELAC2, NF2, RGS12,
CEP170B, CYB561D2, MAB21L4, CYP4F3, ADRM1, PIGZ, THEM6, XYLB, TACC2, ETV4, CHST1, AFF2, RAD54L2, KCNAB2, TMEM161A, SLC25A6, KANK1, GLYAT, MYDGF, RNF123, TRANK1, MCM7, THTPA, C10orf95, DEPDC5,
DHX30, RGS14, PIM2, CHD4, ZKSCAN1, CAPN10, SPON2, IL9R, SMO, LMNB2, SEMA3F, GPR12, FKBP6, AMPD2, GALE, LRRK1, PSMD1, B4GALT2, LAD1, KLC2, FSCN1, CXXC1, TIAM2, SLCO1A2, RUSC2,
BLMH, RPL3, KLF13, ENPEP, MPIG6B, ANKRD11, LDB1, EPN2, KIFC3, POLRMT, AGTR2, PNOC, TRMT61A, THOP1, SLC26A6, FTCD, CPLANE2, CIAPIN1, PTCD1, REC8, CYP4F2, CLXN, CLDN6, MTIF2, GNB3,
HOXA11, CD101, SLC13A3, FBXO41, PTAFR, E4F1, CCKBR, VARS1, FAM174C, SRM, PDLIM2, LIMK2, ARHGEF38, ATP2A3, NCR2, PLEKHG3, CLUHP3, NPHP4, RNPEPL1, CCDC9, ZNF629, CES3, ZNF835, E2F4, TTC17,
MST1, UBOX5, ALDH8A1, TMPRSS6, LSR, ARID1A, TEKT2, PGBD5, PGAP4, DAPP1, JMJD4, LHX3, BNC2, KCNJ15, ADNP, OSBPL10, PRY, CNDP2, PITPNA, DCTN1, TBC1D9B, ATXN8OS, RAB25, IGFALS, ASMTL,
RNF31, ZNF8, NRL, ZFAND3, CA6, KLF6, BRD4, MTOR, LHX1, CEP250, OR2S2, SLC19A1, LRRC41, AQR, PARP6, GRINA, SLC22A14, PLXNA2, HS2ST1, TNKS, MYO10, NR2F6, USP25, ACBD4, GNAZ,
PMAIP1, SIRAL2, CSNK2A2, DUS1L, THAP4, FRAS1, EGLN2, BIK, MFSD12, OSGIN1, TMEM131, ERCC3, HHLA1, CCDC51, LIPC, DRC11, TMCC1, SLC22A13, SH2D2A, RNF185, GIT1, BCR, PIGL, SNX27

Decreased expression (227):
HADHB, NRAS, SORT1, UBE2NL, SCARB2, FERMT2, NTRK2, CMC2, PREPL, LIN7C, MBIP, UBE2D3, GFPT2, LRRN3, GPN3, JAM2, ABCA8, MYL12A, SLC30A5, SLC39A9, BDH2, HIF1A, TIMP4, NCBP2, MPC1,
C1orf50, DDR2, SH3BGR, KLHL7, RAN, LAGE3, SSR1, BCAS2, CRIPT, TAGLN, NUDT21, EMC3, CNGB3, CDK1, CCDC6, ICAM3, LAMTOR3, ZNF468, PPAT, ARL1, RBMS3, DNAJC12, POLR3F, HCFC2, CAPZA2,
RNF5, ALDH6A1, UBA2, GOLT1B, TMCO1, ACTA2, VPS45, SRGN, MCUR1, DBR1, MAFK, CGGBP1, ETFB, ANTXR1, RNASEH2A, COX7A2, GMFB, TRIM23, ENSA, VEZF1, DENND2B, TGFBR1, INTS12, MGST3, SETMAR,
WDR48, TBC1D22B, MINAR1, SMAD9, CSNK1G3, DNAJC8, DDX39A, GPD2, ACKR5, ITGAV, SLC25A16, PTP4A1, GAP43, TMEM38B, UFSP2, UGCG, NDUFB1, ATP5PB, VBP1, SYNCRIP, DEK, BIRC5, ZBED8, WDCP, SKAP2,
PIGA, SEC22A, HMGN2, NAPG, GREM2, OLFM1, SDHC, SYNM, GMNN, UBE2D1, PRP4K, HAX1, B3GALT2, OLFML3, MLX, SDC2, CACNA2D1, HSBP1, MYL12B, IMPA1, PTTG1, CASP3, ATRAID, NACA2, TRMT5,
UBE2E1, DNAJB6, GPD1L, COL4A3, MIR600HG, HMGB2, IKZF5, NR2C2, GRIK2, PJA2, NDUFB5, SOD2, ANK2, SUCLG1, RGS4, MAPK1IP1L, SNRPG, CLASP2, PPP2R5A, DCTN4, RAP1A, HSDL2, ARL8B, HOXB13, BDKRB1,
PDCD2, MED28, GABARAPL2, BAG4, DCLRE1B, TMOD1, ADK, FPGT, CNGA3, TMEM106C, CREM, CHI3L1, PRKAA1, RCOR3, GAPVD1, RCAN1, ACTL6A, ACBD3, SERPINB1, ASTN2, IL6ST, PEX19, PPP3CB, ZNF410, HPGDS,
PHF11, RCHY1, CDKAL1, NECAP1, RIT1, ATP1A2, AIMP1, SPRING1, PIGK, YIPF4, MRPS10, AHI1, ZNF639, RHEBP1, CRY1, CD68, SCPEP1, MYH1, CYBRD1, SGCB, PRELID3B, ZNF614, PAIP1, ZBTB6, CD58,
ZSCAN12, CDKL3, GDAP2, ACTR10, YME1L1, MKLN1, DRC8, TMEM59, HDDC2, COX4I1, ARL15, LEPR, PHOX2A, CNGB1, GATD3, SLC25A4, TAF7L, AP1G1, RAB33B, PPIH, MED21, AK1, BAG5, CDC73, MOB4,
MAX, PGM3
